naltrexone
Homo sapiens, DSigDB

Evidence: expression signature from Connectivity Map microarrays

Down in HL60 cells (4):
- ATM (ATM serine/threonine kinase)
- GINS4 (GINS complex subunit 4)
- LINC00273 (long independently transcribed non-coding RNA 273)
- RNF125 (ring finger protein 125)
